Organism: Homo sapiens
Source: Enrichr library Sciplex Drug Perturbation Signatures 2025
Set type: genes differentially expressed after treatment with a drug or compound
Resource: https://jaspar.elixir.no/

Up-regulated or higher (500):
COL4A3, ETNK1, PLA2G4A, DNAJC22, MRTFA, SHANK2, QKI, TMC5, RAB2A, ERMP1, FGA, GAB2, SENP6, MAMLD1, GPRIN3, APP, APPL2, NUP210, KIAA0319, EEF1B2, NETO2, ADH5, KLF7, OGA, SNX8,
WDR44, RPL23, ZBTB20, TTC17, MCU, PLPP3, EVI5, APPBP2, AKT3, RNF145, PTBP3, CRY1, GOLPH3, LYN, MAPK8, PPARA, UGGT2, PWWP2A, UPF2, LPIN2, ADAMTS10, LRP6, CHSY1, SERINC1, FNDC3B,
CDH17, DOCK1, ZNF292, HP1BP3, ACSF2, RFX2, ELOF1, FOXJ3, TMCO1, FAM222B, NUMB, SLC38A2, RALGPS2, NXN, ABCC3, DLG1, PTGS2, SLC35G2, VKORC1L1, MUC5B, HPS3, GTF2IRD2B, LGR4, NLK, BMPR1A,
NPTN, FBXO33, CFAP36, ESYT2, CSTPP1, WDR70, RABGAP1L, LTBP1, PTK2, PIKFYVE, PHTF2, CRIM1, SIPA1L3, NEK9, EPB41, MYO1D, TGFBR2, SPTBN4, SLC30A5, DNM2, OPHN1, CUL5, WDR72, TFPI, USP34,
ARFGEF3, ERO1B, TM4SF1, CNOT6, USP3, PRRC2B, EXT1, KDM5B, MAGI2, TRAM1, TM4SF4, TAF15, PRKD3, SLC38A1, BHLHE40, PPIG, RALGAPA2, SLC35F3, ATP2A2, SLC2A3, GEMIN5, GLG1, GORASP2, ACBD3, ABL2,
PLCB1, TGFB2, DSCAML1, FBXO16, RNF10, ENSA, TANK, LRRFIP2, DENND5A, GNA13, KLF6, TCF25, VPS54, PTPN3, SHLD1, KIAA0232, ULK2, ARHGEF28, MAN1A2, GALNT10, ADD3, ARF4, ZFHX3, TBC1D8, WWP1,
SLK, MYO6, ALDH3B1, PABPC1, ARHGEF12, TNRC6B, ATL2, AP1G1, WSB1, NUP98, CABLES1, BAIAP2L1, RUSC2, SETD3, GCC2, PM20D1, DENND4C, TP63, HEATR5B, GPR39, RHOBTB1, CDC27, GFPT1, NTN4, DCBLD2,
AGR2, CLASRP, FBXW7, LSM14A, INO80D, SPG21, STK24, PLAUR, ARHGAP26, BMPR1B, MAP1B, MTMR12, IGFBP3, IGSF11, HERC4, UBE2E1, MUC5AC, SHTN1, LARGE1, EAPP, GNE, GALNT15, SPG11, FAT3, ZFAND3,
RALGAPA1, MSI2, ASPHD1, RASEF, TTC3, NHSL1, BCAS3, IGF2BP2, KYNU, GBE1, COPA, TMPRSS4, PIP5K1A, AFF4, NINL, PAN3, DKK1, CPSF6, NF1, RPN2, GABPB1, NRP1, MMAB, FGL1, PTPRM,
CHFR, RIN2, PSIP1, MTUS1, JMJD1C, MAML3, EML4, TMOD3, IGF1R, TMEM168, XPR1, ALDH18A1, TANC2, STYXL1, PRKCA, SAMD4A, CNTNAP3B, MMP24, GPCPD1, GPAT3, SPPL3, RAB6A, EPS15, ITGB1, RHOQ,
PGK1, TAOK1, NEDD9, PAIP2, YWHAZ, FAM107B, SIRT1, FRK, EEIG1, EIPR1, FBXO22, DYM, SNAP25, NFKBIZ, RIMKLB, TASOR2, UBE4B, CHD6, TESC, ZNF33A, SCFD1, TTC6, ECPAS, PDLIM5, AHI1,
WAPL, PLEKHH2, C5, RICTOR, ENOSF1, RELB, RPS23, CP, MYCBP2, UBE2H, USP36, KLHL5, DHRS3, TTLL6, HBP1, CHGB, ANKRD30A, MAPK1IP1L, GATAD2A, LIMCH1, VCAN, PSME4, ARHGAP12, TMEM65, KCNJ14,
PBLD, ITPRID2, MZF1, MLPH, KANSL3, SRGAP1, ATP2B1, MBNL1, FUBP3, CDK13, PLEKHA5, GCFC2, SLC33A1, MARCHF7, NFX1, LHFPL2, N4BP2L2, ZFYVE9, MED13, FGG, GOLT1B, RPS6, WDR41, DTNB, RAB11FIP1,
DIAPH2, SVIL, PDIA3, BCAS1, GMDS, URB1, MICU1, INTS2, NFE2L2, DPY19L1, KIFC3, LAMA5, BPTF, PAPSS2, SEC31A, KIF16B, PMEPA1, CPT1A, EPS8, PPP2CB, UBE2K, MAP3K2, LRMDA, TMEM165, CD46,
PHYKPL, RBPJ, LRBA, MON2, CTBP2, SPRED1, ATP6V0A1, RAB27B, UBE3C, LINGO2, DNAH5, ABCC4, NCEH1, PTTG1IP, COP1, HDLBP, LRCH3, TNFRSF21, RHPN2, NCOA6, PAWR, GNPTAB, BMERB1, RSPO3, AKAP12,
ALCAM, BMP6, CSGALNACT1, MARF1, THSD4, FBXO11, SEPTIN9, CA12, COL4A5, ACSL3, FZR1, FGD6, DNAJC2, SLC12A2, LEMD3, IGSF1, TTC28, BTG1, SMYD2, TMEM192, CFDP1, CTDSPL, FGB, DHX57, PTPRF,
EGLN1, DHX33, GLCE, SIMC1, DIP2C, NRG1, LRP10, MACROD2, TMTC4, PCSK6, TJP1, EIF2A, SSR1, SND1, TRA2A, CEACAM6, ZNF248, DNAJC7, MYSM1, CYP20A1, SSBP2, HOMER1, ACOT9, TC2N, SLC9A7,
PRTG, CACNA2D1, NFAT5, SPNS1, MAPKAPK2, DYNC2I1, STXBP4, RASAL2, SRPK2, EYA4, LDLRAD4, CUEDC1, ZNF280C, TXNDC15, CDHR3, ZBTB38, PPP4R1, CACNA1D, GRAMD1A, TMEM263, GNB5, FBXL20, CFH, LRP1B, PDE7A,
VTI1A, PAPPA, TENM3, TMEM245, SETX, TLE1, DOCK5, EIF3E, PPP2R2A, LARP1B, RILPL1, MTHFD1L, DNAAF9, UBR5, PHKA1, PCDH9, ATE1, RAP1GAP2, CMIP, MYADM, IDS, COG5, SNX29, ITCH, CHPT1,
ETFA, IGF2BP3, EHBP1, TACC1, UGCG, ATOSA, SSBP3, PRPF3, LPGAT1, WDR45B, ANKRD27, RPS6KA3, RNF19A, PSD3, SETD2, GOSR1, NR4A1, CPLANE1, EVA1C, ANKRD10, CCNJL, ATXN2, PRKCE, ANK3, TMEM41B

Down-regulated or lower (500):
DDX56, HIF1A, AK1, NCOA7, PDE7B, MTCL2, ZNF638, LSM5, ASPH, OLA1, VRK3, DHDDS, HNRNPUL1, NOP56, AKR1B1, NDRG3, PRPF40B, NHP2, AHNAK2, TNPO2, SLC38A10, TPI1, ZCCHC7, CCAR1, PATJ,
E2F3, ASAP1, TBC1D4, MUSK, PDE4B, SUPT6H, MGST1, ST6GAL2, M6PR, COX5A, GCLM, DST, VPS13A, AFG2A, PALLD, TM9SF4, TUBB, TMTC3, FLNA, CD99L2, COX5B, USP32, DYNC2I2, KRT18, KHSRP,
ERRFI1, MPZL1, ABTB3, TMEM87A, PRKDC, TOR1AIP2, ABHD3, PCNX2, CALM2, MAP3K20, PLPP1, NRDC, CENPP, IWS1, WWTR1, SYBU, STARD7, SFT2D2, HECW1, ICE2, NDUFS6, COMMD10, PRDX1, TNPO3, RDH11,
GPC1, UBTF, AVEN, IGF2BP1, CARMIL1, SRP72, YWHAG, PLEC, FOXK1, DHX29, CSNK2A2, RBL1, ABCA3, TGIF1, RPRD2, CD320, NSA2, BICDL1, ITGA6, MCL1, SNX5, MBTD1, SLC35B4, CDCA2, NUP160,
AVPI1, HADHB, NRCAM, UTP6, GPX2, RPLP1, CDYL, MGST3, FTL, PLEKHA6, ANKRD26, ARFGEF2, ARHGAP11B, KDM2A, EMP2, SEL1L, GNB1, STX1A, TFRC, S100A6, COX8A, PHACTR2, REEP3, KANK1, ARMC9,
CD81, TSPAN4, COX20, PDE8A, RPS7, JPT1, CDKAL1, CBX5, COG7, SLC3A2, TMBIM6, EIF4G2, DDRGK1, MAP4K4, HDGF, ELF3, ATXN7L1, CCNY, GYS1, ABCC2, NUCKS1, CLTC, HADHA, IMMT, GALNT2,
LRRC58, ARIH1, ADCY8, PHKB, EIF3A, MRPS34, MYOF, ENO1, CYBA, ALDH1A1, SCD, TCTN3, RBM25, CCND3, VGLL4, CSE1L, FADS2, ARHGAP35, SSH2, MYO1E, RAD51B, SOS2, RTN4, CNTN1, IGFBP4,
CABIN1, NEIL3, PPP6R3, AKR1C1, AKR1C2, WWOX, TLN1, SERPINE1, ATRAID, AKR1B10, AP2S1, PEAK1, LDLRAD3, TPD52L1, PIK3C2B, MPHOSPH9, CDC73, DNAJC5, TUBB4B, CAPNS1, OSBPL1A, HELZ, TATDN1, RBFOX2, GCLC,
HUWE1, RPL4, CENPF, MLEC, LGMN, TUBA1B, FBL, RPS8, ARHGAP18, RNASE12, SKIL, KIF5B, HGD, COL5A2, HMMR, ADAM17, ILF3, RPL36AL, KNTC1, DHX32, TFAP2A, KHDC4, S100A10, TIMELESS, MPP3,
AURKA, HNRNPU, MCPH1, RBM15, MCM8, MOSMO, SQSTM1, VDAC2, CAPZA2, BCL9L, IRF3, UBAP2, CDS2, SET, DDX17, TUT4, PHIP, AHNAK, SNRPG, PKN2, LIMS1, ACTR3, UBL4A, ATF6, NRIP1,
GPATCH8, QRICH1, SPTBN1, RPLP0, RABEP1, SLC7A5, ZC3HAV1, TRNAU1AP, PFN1, NCAPD2, CHD8, CERS6, AAK1, TPM3, TOP2A, GPBP1, TMEM120B, BAZ1B, PPM1H, BTN3A3, NIPSNAP1, GPATCH2, MRPL41, ABI2, MEIS3,
THRB, PAFAH1B3, S100A4, CLASP1, ABCC1, MKLN1, LLGL2, WDFY3, BRIP1, XRCC5, PA2G4, NUP214, NCOA3, KDM3B, CDK6, RNASEH1, GDI2, EIF4G1, CKAP5, PTGR1, IQGAP2, DZIP1, KPNA3, MIPOL1, RETREG3,
MECP2, PKM, PPFIA1, ATAD2, HNRNPR, NPRL3, PDE3A, HMGA2, RABL6, MLLT10, EPB41L1, HSP90AA1, GIGYF2, RPLP2, PALS2, NMRAL1, CLPTM1, ATXN1, PIGF, RAD18, CHD4, KIAA0319L, KRT81, RSL1D1, GPHN,
ZNF518A, CTSD, H2AZ2, KPNB1, TYW5, BLVRB, NUP155, SGMS1, MRPL13, NEDD4, ANXA2, LMAN1, TAF3, EPHX1, ARTN, GSTP1, GALNT1, INTS7, WDHD1, PLCE1, TACC2, RPS3, SMC4, KMT2A, SLC27A4,
PUM2, CLIP4, HJURP, MYO9A, POC1B, CALD1, NDUFAF6, R3HDM1, HDAC8, FLNB, TXN2, DNM3, UBE4A, RNF213, MCM4, ADAM10, NSMCE2, TRIP12, NARS2, AKR1C3, KPNA6, C2CD5, HNRNPH1, PLCXD3, PBX1,
MYO18A, SPATS2L, CTSB, ALDH3A1, RPL10A, HSP90AB1, KIF18B, VPS72, EXOC4, ZNF532, STIP1, PARN, RFWD3, MEGF9, PCDHB16, KTN1, AREG, PDXK, PSMD5, ASH1L, BTAF1, EIF2AK1, GOT2, ACTN4, EFNA5,
RECQL5, EIF3K, PDE4D, RPS6KC1, TALDO1, PRR11, SON, HSPA4, FTH1, DICER1, ATP5MC1, HSPD1, MKI67, CLU, YY1, ZFR, DTL, PHF14, GAPDH, MYO10, PHF20L1, AKAP13, DAD1, SREBF1, UCK2,
SDC1, NQO1, TMCC1, RBM23, STAT1, RAB10, IARS1, TUBD1, C2CD2, ATP13A3, ASPM, ZSWIM6, CUX1, UQCC2, QSER1, LATS1, EGFR, RNGTT, PDZD8, PNPT1, XRCC4, UBC, ECT2, EIF2B3, CERT1,
PRR14L, TMEM267, KIF14, NFIB, SLC25A29, PHGDH, AOPEP, BZW2, ARID1A, ACAD10, ARID1B, CAMK2D, ERC1, PTMS, TPM4, ZRANB3, ACBD6, RPL7, ABHD2, PRRC2C, TPX2, FANCA, BOD1L1, PLCH1, ZNFX1,
CMTM8, KIF11, SNX6, PSMD8, GPRC5A, GNPDA1, MBD5, JUP, MAP7, BLM, PAPOLA, ZNF146, NAA50, POTEF, LRPAP1, LOC112694756, EIF5AL1, ERC2, XPO1, KRT8, EPB41L5, RPAP2, NUMBL, ANKRD28, YWHAE

Gene set: A549 TMP195 1ΜM 72H
